Gene list: MFAP2
Organism: Homo sapiens
Source: Harmonizome dataset CM4AI KOLF21J CRISPRi Gene Perturbation Atlas
Set type: gene perturbation
Association: gene-gene perturbation associations by differential expression of gene A following perturbation of gene B
Measurement: gene expression by RNA-seq
microfibrillar-associated protein 2. Microfibrillar-associated protein 2 is a major antigen of elastin-associated microfibrils and a candidate for involvement in the etiology of inherited connective tissue diseases. Four transcript variants encoding two different isoforms have been found for this gene. [provided by RefSeq, Sep 2008] (NCBI Entrez Gene Database, 4237)

Increased expression (303):
RRH, CCDC38, LOC112694756, COL6A6, ADAM8, DUSP8, PCDHGB4, TMPRSS4, NGB, GABRR3, STPG2, MROH8, HPCAL4, ABLIM3, ZNF835, REELD1, TCEA3, LRRD1, GPR50, IRX4, LOC124906010, BTNL8, COL20A1, SSC5D, AOC2,
OR10A6, SLC6A2, IQCJ, FFAR4, F7, ZNF467, TNNI1, IL22RA1, EGFL6, CYP2E1, MS4A4E, OR2A42, RAX, PCDHB4, IGFL2, ROBO4, NME5, PDE7B, HSD3B7, GALR3, TMC2, HMX3, SPTB, FAM110D, ITIH2,
ARSH, SCIN, TPH1, CCR10, NOLC1, PTGS2, RASSF6, IL2RA, ASB17, ARSF, CYGB, GUCY2D, C1orf141, LCN10, CD68, F2, C8orf74, HBB, RUNDC3A, NRGN, OR9H1, H2BC1, NECTIN4, GNGT2, SELE,
TRPC7, ACER1, SPRR2A, SPRR2F, FMOD, FOXC1, LY6K, NIBAN3, GPRASP3, SPMIP10, WASL-DT, OOSP4A, MDFIC2, H4C14, OR52P1, SEPTIN12, CFAP107, H2AC1, RNF227, CBLIF, TBX10, TMEM170B, IDO2, MEOX2, FCER2,
FCGR2A, IRF5, PCDHB11, HHEX, ARHGDIB, LAPTM5, IL11RA, NYAP2, NPNT, SCRT2, NDP, IL16, ASIC4, PGA5, BARX2, ESR1, PGF, MYH13, TFEC, TLR2, NHLRC4, CLEC12A, NLRP7, AGR2, PDCL2,
NPPA, GLYATL3, TF, CCL27, TMEM132D, TMEM132E, PTPN22, ERICH3, OPRK1, CD244, ZNF366, ANKRD55, ANKRD62, BOLL, SPRN, FCN3, SMIM22, PMP2, SIGLEC15, DMRT1, FCRL2, ZNF750, GSTT2B, ZDHHC11B, PIH1D2,
FBP1, SULT2A1, XAB2, KCNF1, CD5L, CLEC4C, SIAH3, CCDC27, DRD2, LMOD2, KLF1, PATE4, LRRK2, SVOP, KCNS2, SPATA9, KLK7, CXCR2, CDH22, KRT86, CYP2A6, CDHR4, TTC16, IL1A, LRRC26,
A1CF, EIF3CL, C4BPA, CD8B, TMEM86A, TGM3, AQP1, GPBAR1, AQP4, GPRC6A, SLCO1C1, MMP10, TRAF3IP3, LRRC24, GOLGA8H, PPP1R3C, SDSL, FCER1G, TM4SF19, GLT6D1, SLITRK6, IGIP, ANKRD33, LPAR5, CTRB1,
QRFP, FZD1, DDX4, OXER1, TMEM253, ITGB3, GH2, PRKACB, PLSCR2, CRHR2, IL15RA, FSCN3, ZNF429, UBXN8, MSL1, KLHL20, SUPT16H, B3GALT5, MVB12B, AFF2, DACH1, ATP6AP2, RERE, RUNX1, VIL1,
ZNF763, MRGPRF, CFAP119, LINC02762, PCDHGA12, HPGD, ASB18, CA4, CSF1, LINC02560, SERF1B, PTRHD1, SYS1, HDDC3, CDC42BPB, TNFSF9, H3C4, SKIDA1, LY6L, DNAJC11, MARCHF1, CCT8, DGKD, UBE2E1, ZNF318,
WRNIP1, HDHD2, CACNA2D2, EHMT1, UNK, H2BC4, ACAP3, PIK3CD, SLC67A2, RPL28, BOLA2B, TMEM184C, SYNPO2L, TRIM72, SLC4A9, C3, CBR3, SENP7, NLRP2, CR1, AKIP1, SPN, FBXO48, PVALEF, CEND1,
MYOCOS, ZMYM5, ADRA1A, DARS1, PTK7, PARM1, NCEH1, COL4A5, CIBAR1, ZBTB12, TTI1, CASK, SRBD1, AGFG1, SCMH1, HESX1, KIAA1671, NBPF12, PNN, SACK1B, SIRT1, SLC2A4RG, GSN, PDPK1, EIF4G3,
ZBTB38, POLDIP2, NPC1

Decreased expression (118):
HSPB8 SNX22 EXOC3L2 FZD9 APBB3 TMT1B DEUP1 RNASEL RASA4B TMEM81 NPIPA5 NALCN NPSR1 STAB2 CRB1 IGSF23 RAB36 PCP4L1 CLEC6A INAFM1 ARHGDIG NIPSNAP3B CYTIP G0S2 GBX1
ZFP92 PLET1 TNN PIGO EYA2 KRABD5 AIMP2 DCAF10 CAPN12 NDUFB8 CPEB1 DGLUCY CLCN3 ATAT1 ODAD3 MFAP2 TBKBP1 SULT1C2 MNAT1 ARMC3 TMX3 ZFP36L1 ADAM28 SPMIP5 PEX11A
LRAT CIAO3 CFAP58 CRMP1 ADO PLA2G4A VKORC1 APBB1 TRIM24 ABCG1 BUB3 TSPYL1 KCTD3 GNAI3 SMIM18 SPDYE17 EHD2 SLC12A7 APOM SCART1 NINJ2 GAL3ST4 TPH2 ZNF879 CAPN5
PDLIM7 CHCHD10 PSMB1 PNPLA4 SRGAP3 PPP1R3F AKTIP EVC HDLBP RTL8B CSRP2 ZC3H10 PLPPR2 LRRC59 CXXC1 FBXL12 IRGQ ACTL6B TDRD5 PPIL4 MEX3D RTL6 CANT1 ARHGAP32 UBAP1L
MED13 URB1 FLNB SERPINE2 PLEKHM2 PITRM1 SORCS3 PBDC1 DCDC2C RAD51B SF3B6 PLEKHH3 DPH3 USHBP1 PIAS3 ZNF93 MED7 PPP1R15A
